# GSE178340 5 V 9 CARFILZOMIB HUMAN

Organism: Homo sapiens
Source: Enrichr library RummaGEO DrugPerturbations 2025
Set type: genes differentially expressed after treatment with a drug or compound
Resource: https://rummageo.com/

Up-regulated or higher (30):
MCL1 PGLYRP3 UCHL1 SFTPA2 RPL26 ITGB7 SPECC1 SF3B2 CCNDBP1 EEF1A1 ATP6V1G1 NHERF1 APOL3 STMND1 TMT1A SDC1 UNC13B GGT6 MYC CD1D SLC6A4 IGFBP3 SPEG SARAF KLRF1
CFTR USP43 NUP210 CABLES1 C20orf144

Down-regulated or lower (669):
AASS, ABI1, ACAP1, ACER3, ACOT7, ACTG1, ACVR1C, ADA, ADA2, ADAM10, ADAMTS15, ADCY1, ADGRV1, ADM, AHNAK, AKT1, ALDH6A1, ALYREF, ANKRD10, ANKRD12, ANKRD52, ANO6, ANP32B, APH1A, APLP2,
ARF6, ARHGAP11A, ARHGAP18, ARHGAP26, ARHGAP6, ARID5A, ARID5B, ARL13B, ARL6IP1, ASPM, ATAD2, ATAD5, ATP1A4, ATP2B4, ATP8B2, AXIN2, B4GALT2, BARD1, BASP1, BCL2L1, BCL6, BCL7C, BCL9, BCL9L, BDH1,
BDP1, BMAL2, BMP8A, BMP8B, BRCA1, BRIP1, BTBD3, BTG1, BTG2, BUB1, C21orf91, CADM1, CALM1, CALM3, CALU, CARD11, CARHSP1, CARNS1, CAV1, CAV2, CBFB, CBL, CBLN2, CBX3, CBX5,
CCDC134, CCDC14, CCKBR, CCL3, CCNA2, CCND2, CCNE1, CCP110, CCSAP, CD28, CD44, CD48, CD63, CD9, CDC42BPG, CDC6, CDCA2, CDCA8, CDK1, CDK14, CDK2, CDK5RAP2, CDV3, CELF2, CENPE,
CENPF, CENPI, CENPK, CENPL, CENPQ, CEP55, CEP78, CFH, CHAF1A, CHAF1B, CHRNA5, CIP2A, CKAP2, CKAP4, CKAP5, CLCN5, CLEC7A, CLIC1, CLN6, CLSPN, CNFN, CNTN1, CP, CPB1, CPNE2,
CREG1, CRIM1, CRLF2, CRTAC1, CSE1L, CSF2RB, CTHRC1, CTNNAL1, CTPS2, CXCL10, CYP20A1, DAB2, DAPK1, DAZAP2, DCP2, DDX42, DEK, DENND11, DENND3, DEPTOR, DERA, DGCR8, DHFR, DLG5, DMXL2,
DNAJB14, DNAJC10, DNAJC13, DNAJC9, DNMT1, DOCK4, DONSON, DPF3, DPY19L1, DPYSL2, DSCC1, DSEL, DSG2, DSPP, DTL, DUSP4, DUT, E2F1, E2F7, ECT2, EDEM1, EED, EIF4A2, EIF4EBP2, EMB,
EMP2, EMX2, EPB41L2, ERCC6L, ERP44, ESCO2, ESPL1, ETS1, EXO1, EXOC5, EZH2, FAM111A, FAM111B, FANCG, FANCI, FAT1, FBH1, FBXL3, FEN1, FEZF1, FGF13, FIGNL1, FKBP5, FN1, FNIP2,
FOXRED2, FRMD6, FUS, FXYD5, FZD6, GAS6, GEN1, GFPT1, GINS1, GJB2, GLDC, GLUL, GMPS, GNAI1, GNAQ, GNB5, GPATCH11, GPR180, GPRC5D, GPRIN1, GPRIN3, GRK2, GTF2A1, GTSE1, GUCY1A2,
GYG1, H2AZ1, H2AZ2, H3-3B, HBD, HDGF, HELLS, HEMGN, HHEX, HIPK1, HIVEP1, HJURP, HLA-E, HLTF, HMCES, HMGB1, HMGB2, HMGB3, HMGN1, HMGN2, HMGXB4, HNRNPA0, HNRNPA2B1, HNRNPD, HNRNPDL,
HNRNPUL1, HOOK1, HP1BP3, HPS3, HPSE, HSDL1, HSF2BP, ICMT, IDH3A, IFT25, IGF1, IGF2BP2, IL16, IL23R, IL6R, IL6ST, INCENP, INPP5F, INTS2, IQGAP1, IQGAP2, IRF4, IRS1, ITGA4, ITGA8,
ITGB1, ITGB8, ITM2C, ITPR3, ITPRID2, ITSN1, IVNS1ABP, JAZF1, JCAD, JCHAIN, JPT2, KANK2, KCNH8, KCNQ3, KHK, KHSRP, KIAA0930, KIAA1549, KIF11, KIF14, KIF15, KIF20A, KIF20B, KIF23, KIF3C,
KIFBP, KIFC1, KLF11, KLF6, KNL1, KPNA2, LAMA5, LAMP5, LAPTM5, LAX1, LCORL, LCT, LDHA, LGR4, LIAT1, LIFR, LIMA1, LMNB1, LMO7, LPCAT1, LPCAT4, LPGAT1, LRIG1, MACC1, MAD2L1,
MALT1, MAN1C1, MAN2A1, MAN2B2, MAP4K2, MAP4K4, MAPK13, MARCHF6, MARCKS, MAZ, MBNL3, MCM3, MCM4, MCM5, MCM6, MCM7, MCM8, MCUB, MDC1, MED13L, MEF2C, MELK, METTL24, MFSD6, MGAM2,
MGAT5, MKI67, MMD, MMS22L, MOB1A, MPHOSPH9, MS4A4A, MSH6, MTA2, MTCL1, MTMR10, MTUS1, MYBL2, MYH10, MYL12A, MYL12B, MYL6, MYO1D, MYO5C, NADK2, NAMPT, NASP, NCAPD2, NCAPD3, NCAPG,
NCAPG2, NCAPH, NEMP1, NFE2L3, NFKB1, NIPA1, NNT, NONO, NOTCH1, NPNT, NR3C1, NR3C2, NR5A2, NSD2, NTRK2, NUAK1, NUCKS1, NUDT21, NUF2, NUP155, NUP188, NUP93, NUSAP1, OCLN, ODF2,
ORC6, OSBPL1A, OTUD3, PAFAH1B3, PAQR4, PARP2, PARP8, PBXIP1, PCDH1, PCDHA5, PCLAF, PCM1, PCNA, PCP4, PDE3B, PDIA6, PDPK1, PDXK, PER2, PHF19, PHLPP1, PJA1, PKM, PKP4, PLCG1,
PLK1, PLXDC2, PLXNA3, PLXNC1, PMEPA1, PNRC2, POLA1, POLA2, POLE, POTEF, PPP1R16B, PRKAR2B, PRKCA, PRKD3, PRPS2, PRR12, PRRT4, PRSS16, PSIP1, PTBP1, PTBP3, PTK2B, PTMA, PTPN12, PTPN18,
PTPRD, PTPRG, QPCT, RAB27B, RAB33B, RAB36, RAB3B, RAB3IP, RAD21, RAD51AP1, RAD51D, RAD54B, RAPGEF2, RAPGEF5, RAPH1, RASAL2, RASGRP3, RASSF4, RB1, RBBP7, RBFOX2, RCAN2, RCAN3, RECQL, RECQL4,
RFC2, RGCC, RGS1, RGS2, RHBDF2, RNASE1, RNASEH2A, RND3, ROCK2, RRBP1, RRM1, RRM2, RUBCN, S100A11, SAE1, SATB1, SCARB2, SEL1L, SELL, SELPLG, SEMA4A, SEMA5A, SENP1, SEPTIN10, SEPTIN11,
SEPTIN6, SEPTIN7, SEPTIN8, SERPINB12, SERPINI1, SESN3, SF3B4, SFT2D2, SFXN1, SGK1, SGK3, SGO2, SH3KBP1, SHCBP1, SIRT1, SLAIN1, SLAMF7, SLBP, SLC1A4, SLC25A21, SLC2A3, SLC31A1, SLC38A2, SLC44A1, SLC5A1,
SLF2, SLFN11, SLFN13, SMAD1, SMARCA4, SMARCC2, SMC1A, SMC3, SMC4, SMC5, SMC6, SORT1, SOWAHC, SOX2, SP3, SPAG5, SPARC, SPATA21, SPATS2L, SPC25, SPRED1, SPRED2, SPRING1, SPTB, SPTBN1,
SRC, SRRM2, SRSF1, SSBP2, SSRP1, ST14, ST3GAL6, ST6GAL1, ST8SIA2, STAT4, STIM2, STK17B, STK32C, STK38L, STK39, STK4, STMN1, STRBP, SUB1, SULF1, SUV39H2, SUZ12, SVIP, SYNGAP1, SYNM,
TACC1, TACC3, TAF15, TAF9B, TBC1D2B, TBL1XR1, TCAF1, TCF12, TCF19, TCF7L2, TCFL5, TEC, TENT5C, TEX15, TEX9, TFDP1, TGFBR2, TIAM1, TIMELESS, TIMP2, TJP1, TJP2, TLCD4, TLR7, TMCC3,
TMEM106C, TMEM121B, TMEM170B, TMEM184B, TMEM54, TMOD1, TMPO, TMSB4X, TMX1, TNFAIP3, TNFAIP8, TNFRSF10B, TOP1, TOP2A, TOP3A, TOPBP1, TP53, TPM1, TPM3, TPM4, TPX2, TRA2B, TRAM2, TRIP10, TRIP13,
TSPAN7, TTC39C, TUBA1B, TUBB, TUBB4B, TXNDC5, TYMS, U2AF2, UBA2, UBALD2, UBASH3B, UBE2C, UEVLD, UGT2B17, UHRF1, UNC93B1, UNG, UPF3A, USP1, USP13, VANGL1, VIM, WBP11, WDR1, WDR76,
WDR90, WEE1, WNT10A, XPO1, XRCC2, YWHAH, YWHAQ, ZBTB18, ZCCHC14, ZFP91, ZNF107, ZNF215, ZNF217, ZNF275, ZNF367, ZNF519, ZNF703, ZNF704, ZWINT

Study: GSE178340
